BRD-A64374397
Homo sapiens, Harmonizome dataset LINCS L1000 CMAP Chemical Perturbation Consensus Signatures

Set type: small molecule perturbation
Association: gene-small molecule associations by differential expression of gene following small molecule perturbation
Measurement: gene expression by L1000 assay

Increased expression (238):
SPG21, ZNF638, CYP2C19, POGK, PABPC1, PPP1R3C, SMARCA2, ATP2C1, UBA5, ADD2, BCL2L13, SERP1, DDX1, HSD17B4, TRIP11, ANP32E, DIAPH2, PEX1, AFF1, ZNF141, FZD7, GTF3C2, EHBP1, MDN1, TRAPPC11,
ANKRD13C-DT, STX6, KDM3B, HAX1, PYGL, CYP26A1, IBTK, VPS45, STEAP3, RBM4B, PPM1E, PDS5A, MTREX, HSPA1A, MAN1C1, SEC63, SERPINH1, FAM20B, MARS1, STYXL1, SPATS2L, SMARCAL1, MBTPS1, TRAPPC10, PFN2,
SLC16A2, CSTF2, HSPA1L, HSPA4, PIK3C2G, GALNT10, PLAA, APOBEC3B, LYST, SYNE3, MTARC1, HSPB1, ARHGEF10L, COPZ1, PCBP1, EIF4B, GBE1, CYP3A43, JCHAIN, POU6F1, HDGF, RSU1, MLPH, RXRA, EPHX2,
SNU13, NONO, FAM149A, DNAJA1, FBXO7, ADCY7, CUL4A, UBR2, DCAF8, KLHL3, P3H2, MCCC2, KLHL12, ZNF532, ZXDC, DZIP3, RASA1, TBC1D13, UBE2L3, SLC20A2, FARP1, CAPG, INA, FIG4, MORF4L2,
VPS35L, LINC01278, DNAJC13, JAK1, ATXN10, EP400, EHHADH, AHSA1, TOMM70, ZNF75D, GOLGA4, EPRS1, C22orf46P, WWC3, DPP3, PMEL, EIF3D, DLG3, NIT2, CAMSAP1, ACSM3, KMO, AARS1, GRAMD1B, UFC1,
TPST2, CA14, ATP13A3, AMT, C2orf68, GNPAT, ROR1, SSH1, ARMCX2, LRRC8B, PTGES3, PUM2, RBM47, SLC2A10, GCNT1, USP34, BLTP1, ZNF208, KRT13, WNT5B, SLC22A1, DCT, TATDN2, DNMBP, PATZ1,
LIN28A, LARP4, CCPG1, VEGFC, CBX7, SEC23B, ZMYM4, CBX5, PRRC2B, PPWD1, NAV2, GSAP, LTF, KLF8, ZC3H11A, DAP, PLOD2, SLC43A1, SEC16A, PHF3, DENND4B, SENP6, DCTD, NOTCH2, ERLIN1,
SLC36A1, HTRA1, WDFY3, LINC01963, CYFIP1, MCFD2, SF3B2, EFHD1, TBC1D5, IGFBP4, GYS2, TADA2A, PLCH1, RARS1, HMG20A, ZBTB40, GABRB3, TCF7L1, FLOT1, ARCN1, KANK2, P4HA2, TTLL1, LBH, CLASP1,
PAN2, CDH1, RBFOX2, FBXL4, POLDIP3, S100A7, CRISP3, EIPR1, DHX57, APTX, KANK1, RSAD1, ZFAND5, ZNF204P, FGD1, TUG1, PER3, PGD, DOCK10, DIP2C, PPP2CB, AMBN, IK, PCK2, PAIP2B,
GSPT2, STATH, GGA2, INTS9, ARHGAP1, CAPN2, AQR, CACYBP, RANBP2, FBXW11, BIN2, PUM3, ZNF395

Decreased expression (287):
CCT8L2, AKIRIN1, MTF2, EDN1, SLC6A11, DGCR6L, ZNF362, KAT6A, COQ8B, CNPY4, MFSD11, CSPG5, MASP1, EXD3, RAB8B, SNCG, ZSCAN2, NECAB3, SHARPIN, HUNK, CSF3, CDH5, EFNB1, KIF25, DIO3,
FZR1, ZNF205, ABHD11, ADAM17, CYTH3, ROBO4, LAMA2, PCDHA5, PARD6A, NOVA2, WBP4, SLC25A30, CRLF3, SPON1, MAFF, ITGB8, OPRD1, IBA57, ACTL7B, PDPN, NEURL1, ACTL7A, RPL36, GLP1R, CLDN5,
CLSTN3, RPS6KA1, KANK3, CLDN3, CCZ1B, CMTM6, ATP5F1E, ZNF721, IL18, MOSPD3, GPR157, CHODL, NPIPB3, NDUFS6, HTR3A, TAOK1, HAUS2, DYRK1B, DOK3, UNC13A, CYP2W1, MUC2, TP53TG5, SEMA3B, MYO15A,
SHC3, POMT2, P2RX3, RHOC, WNT2, MSLN, WT1-AS, RASSF1, ABCG4, IFNAR2, POU3F2, S1PR4, NDRG4, LTBP4, AGER, HOXC4, OBP2A, AKAP4, CRYGC, SLC18A1, ELP6, NDUFB7, COX5B, H2BC13, SLC66A3,
BCL7C, ZFHX2, ZNF696, DPEP3, VWA7, CAMK1, ZMAT3, HOXD9, TMUB2, ASIC2, TLX2, CD79B, TCAP, IFI27, MED18, ACVRL1, ACADS, GTPBP8, LRRC37A3, SPINT1, NECTIN2, ZDHHC14, YBX2, ZNF771, PKD1L1-AS1,
ARHGDIG, PRDX2, TRIM31, KLHL28, CARHSP1, RASSF7, MXD3, BTNL3, ZMPSTE24, ERF, HOXC6, LEPROT, MEG3, GTF2H3, GUCA1B, SYT5, ZNF611, CASZ1, TONSL, MAPKBP1, CCDC57, PCDH1, NDUFA9, KCNK13, SRPX2,
UNC119, KLHL27, CRYBB3, PDZD2, TREX2, CHRNA2, CLCN2, MDH2, PLLP, MUC13, SDK2, EEF1D, GSDMD, NPR1, ENOX1, SPSB1, CDH10, EPS8L3, EYA4, MAP1LC3C, SPIDR, WNT7A, HNF4A, DNPEP, SSTR5,
FAM182A, ADRA2C, ZNF551, RAB40B, PLK3, CPLX2, INO80D, DAG1, ZNF576, MAGEA1, REM1, ZNF430, KLHL1, MEOX1, PROCR, NAA10, CEACAM3, HSD11B1, SSX3, EGLN2, TNFSF14, POGLUT2, RCN2, CREB5, CHRNA10,
TPMT, EPN1, SLC2A8, CD28, RFX2, TH, AKAP8L, ASMTL-AS1, MRPL52, DBF4B, CRYBB2, AOC4P, CHRNB2, CALHM2, NOP14-AS1, SPATA2L, GFER, PCDHA10, ATP10B, CTSD, CENPX, S1PR1, PKNOX2, GP9, MRPS15,
S1PR5, TMEM160, CDHR2, PHF7, C1orf174, SLC8B1, PLA2G2E, JPT1, CLCF1, DDA1, KCNH4, SAP30BP, HUS1, LDB1, PNMA3, MAFK, RPLP2, KCNK10, PITX3, SASH3, SREK1IP1, NEU2, GBX2, CEP112, ARHGAP4,
GRAP, ESR2, BORCS8, KLF5, ALS2CL, MRPS7, ORC6, FFAR3, IGSF9B, DUSP8, ZBTB44, SDHAP1, POLH, TRAF4, DNAH17, FAAP24, ATP5PO, ZNF136, PSPN, TTLL3, ACTR5, SHCBP1L, NYX, ZNF426, ST3GAL4,
CYTH4, DEGS1, NTM, GPR45, PPFIBP1, THAP3, DUX4L8, CCIN, FSCN2, ABO, WARS2, MYBPC3
